Gene set: BRD-K88198340_2-(6,6-dimethoxy-3-oxocyclohexa-1,4-dienylcarbamoyl)phenyl acetate GNFk-3_HA1E_24.0_h_10.0_um
Species: Homo sapiens
Database: Harmonizome dataset LINCS L1000 CMAP Signatures of Differentially Expressed Genes for Small Molecules
Set type: small molecule perturbation
Association: gene-small molecule associations by differential expression of gene following small molecule perturbation
Measurement: gene expression by L1000 assay

Increased expression (67):
- ACLY (ATP citrate lyase)
- AKR1B10 (aldo-keto reductase family 1 member B10)
- AKR1C1 (aldo-keto reductase family 1 member C1)
- AKR1C2 (aldo-keto reductase family 1 member C2)
- ALAS1 (5'-aminolevulinate synthase 1)
- AMDHD2 (amidohydrolase domain containing 2)
- ARHGEF2 (Rho/Rac guanine nucleotide exchange factor 2)
- ATP2B1 (ATPase plasma membrane Ca2+ transporting 1)
- ATP6V1G1 (ATPase H+ transporting V1 subunit G1)
- CA2 (carbonic anhydrase 2)
- CASP7 (caspase 7)
- CCND1 (cyclin D1)
- CD163 (CD163 molecule)
- CDK17 (cyclin dependent kinase 17)
- CDKN1A (cyclin dependent kinase inhibitor 1A)
- CEBPB (CCAAT enhancer binding protein beta)
- CES1 (carboxylesterase 1)
- CHI3L1 (chitinase 3 like 1)
- CLCA2 (chloride channel accessory 2)
- CLCN3 (Cl-/H+ antiporter 3)
- CLGN (calmegin)
- CRISP3 (cysteine rich secretory protein 3)
- CTSL (cathepsin L)
- DEFA5 (defensin alpha 5)
- DENND1B (DENN domain containing 1B)
- DNAJC6 (DnaJ heat shock protein family (Hsp40) member C6)
- DUSP1 (dual specificity phosphatase 1)
- DUSP5 (dual specificity phosphatase 5)
- DUSP6 (dual specificity phosphatase 6)
- EPHX1 (epoxide hydrolase 1)
- FOSL1 (FOS like 1, AP-1 transcription factor subunit)
- GALE (UDP-galactose-4-epimerase)
- GCLC (glutamate-cysteine ligase catalytic subunit)
- GPR137B (G protein-coupled receptor 137B)
- HMOX1 (heme oxygenase 1)
- IL13RA2 (interleukin 13 receptor subunit alpha 2)
- KYNU (kynureninase)
- LEPROT (leptin receptor overlapping transcript)
- MAN1A1 (mannosidase alpha class 1A member 1)
- MCOLN1 (mucolipin TRP cation channel 1)
- MICALL1 (MICAL like 1)
- NELL2 (neural EGFL like 2)
- NTS (neurotensin)
- PHLDA1 (pleckstrin homology like domain family A member 1)
- PHLDA2 (pleckstrin homology like domain family A member 2)
- PI3 (peptidase inhibitor 3)
- PRF1 (perforin 1)
- RBMS1 (RNA binding motif single stranded interacting protein 1)
- RYBP (RING1 and YY1 binding protein)
- SATB2 (SATB homeobox 2)
- SLC16A6 (solute carrier family 16 member 6)
- SMTN (smoothelin)
- SPP1 (secreted phosphoprotein 1)
- SQSTM1 (sequestosome 1)
- STEAP3 (STEAP3 metalloreductase)
- STXBP1 (syntaxin binding protein 1)
- THBD (thrombomodulin)
- TMEM158 (transmembrane protein 158)
- TNFRSF12A (TNF receptor superfamily member 12A)
- TNPO1 (transportin 1)
- TSPAN4 (tetraspanin 4)
- TUBB2A (tubulin beta 2A class IIa)
- TXNRD1 (thioredoxin reductase 1)
- UGDH (UDP-glucose 6-dehydrogenase)
- WNT5A (Wnt family member 5A)
- WNT5B (Wnt family member 5B)
- WWP1 (WW domain containing E3 ubiquitin protein ligase 1)

Decreased expression (134):
IFI44L HOXA5 PXMP2 ID2 CD81 FBLN1 GPX7 PSMB8 PBX1 MXRA5 LMCD1 CFLAR IFI27 ANXA6 TACSTD2 CTSH SNN PYCR1 GBP1 MAGED1 IDI1 PTGIS ICAM1 CXCL11 CCNI
DCN MGP LOXL1 CCDC85B LITAF IFIT1 SUB1 GPX3 DSTN RGS4 NNMT C7 SERPINB9 PLN CCL2 PDLIM1 PCLAF DEPP1 CD58 C3 CPE XBP1 MYLK B4GALT1 SLC2A5
MEIS1 IGL ZMIZ1 ISG15 NREP HOXA10 SCRG1 UBE2J1 GABRP CXCL10 CALB1 THBS2 TNFAIP2 INSIG1 BHLHE40 CD200 ARMCX1 ACKR3 KRT7 IGFBP3 LAMP5 1060P11.3 SOX4 TFAP2A NUSAP1
RBP1 SPARC RPS11 BST2 TNFAIP8 SRGN CALD1 FAM13A CDC42 MATN2 MPO IGHM IFI6 MMP7 PIK3R1 ACAT2 CYTH1 LDHB IFITM1 CCL19 IFI44 KLF9 CX3CL1 TSPYL4 DPT
FHL1 CCNG1 HOXB6 ENPP2 PEBP1 SULF1 DDX3Y HLA-B TNIP1 LYZ ARL3 TCF4 LGALS3BP PRDX4 NEDD9 ATP6V0E1 NFKBIA SELE MARCKS IGF1 RGS2 THBS1 ANXA3 SQLE TIMP3
RGS5 COL4A3 KDELR3 ACOT9 MAGEH1 CD24 SIAH2 ASCL1 DDIT4
